BRD-K19166598_-666_A375_6.0_h_10.0_um
Homo sapiens, Harmonizome dataset LINCS L1000 CMAP Signatures of Differentially Expressed Genes for Small Molecules

Set type: small molecule perturbation
Association: gene-small molecule associations by differential expression of gene following small molecule perturbation
Measurement: gene expression by L1000 assay

Increased expression (73):
AREG, RHOB, APOD, PMAIP1, TFF1, TRPS1, YARS1, TNFAIP6, SPRED2, KRT6B, ICAM1, ARHGEF2, MYC, MARS1, SERPINB2, DDIT3, JUNB, CA2, SLC12A2, WARS1, HMGCS2, MGLL, ASNS, EGR1, AARS1,
GARS1, KRT14, TFF3, BTG1, ATF3, QPCT, PCK2, ZFP36, ATF4, HILPDA, XBP1, XIST, CXCL3, AZGP1, DUSP6, SLCO4A1, PSAT1, GEM, ADM, MAP7, HMGCS1, HSPA13, SPRY1, HMOX1, FABP7,
IER3, VCAN, SLC7A11, H2AC6, SLC38A1, CEBPB, INSIG1, DUSP5, RNF19B, SCGB2A2, DDIT4, GLDC, JUN, LGALS4, TXNIP, TUBB2A, TIPARP, SCGB1D2, MAFF, TNFRSF17, STC2, NFKBIA, NFIL3

Decreased expression (31):
- 1060P11.3
- BEX3 (brain expressed X-linked 3)
- BST2 (bone marrow stromal cell antigen 2)
- CALM1 (calmodulin 1)
- CAST (calpastatin)
- CFI (complement factor I)
- DDX3Y (DEAD-box helicase 3 Y-linked)
- EIF1AY (eukaryotic translation initiation factor 1A Y-linked)
- GNAS (GNAS complex locus)
- GOLGA8A (golgin A8 family member A)
- HSPA1A (heat shock protein family A (Hsp70) member 1A)
- IFI6 (interferon alpha inducible protein 6)
- IFITM3 (interferon induced transmembrane protein 3)
- LGALS3BP (galectin 3 binding protein)
- LSM5 (LSM5 homolog, U6 small nuclear RNA and mRNA degradation associated)
- LYPD1 (LY6/PLAUR domain containing 1)
- MOK (MOK protein kinase)
- MSRB2 (methionine sulfoxide reductase B2)
- MXRA7 (matrix remodeling associated 7)
- OLFM4 (olfactomedin 4)
- OXA1L (OXA1L mitochondrial inner membrane insertase)
- PFN2 (profilin 2)
- PSPH (phosphoserine phosphatase)
- RBP1 (retinol binding protein 1)
- RPS4Y1 (ribosomal protein S4 Y-linked 1)
- SORL1 (sortilin related receptor 1)
- TMSB15A (thymosin beta 15A)
- TSPAN8 (tetraspanin 8)
- TSPYL5 (TSPY like 5)
- UCP2 (uncoupling protein 2)
- YME1L1 (YME1 like 1 ATPase)
